Organism: Homo sapiens
Source: Harmonizome dataset Carcinogenome Chemical Perturbation Carcinogenicity Signatures
Set type: small molecule perturbation
Association: gene-small molecule perturbation associations by differential expression of gene following small molecule perturbation
Measurement: gene expression by L1000 assay

Increased expression (145):
CDPF1, STX1A, ABL1, KLHL21, PMAIP1, INPP1, CXCL2, ANKRD10, KEAP1, FOSL1, BLCAP, DDB2, TXNRD1, TUBB6, KHDC4, CCNF, NISCH, TRIB3, LCN2, BZW2, IQGAP1, EGF, DCUN1D4, CCDC92, DDIT4,
KDM5A, ABHD4, MICALL1, TATDN2, PRAF2, DNAJB2, TERF2IP, ANKRA2, XPC, TEX10, ADGRE5, P4HTM, ARHGEF2, MTHFD2, RAP1GAP, GADD45A, CLPX, ADRB2, EIF4EBP1, CASC3, ABCB6, CCP110, ZFP36, IGHMBP2, TERT,
CIAO3, MLLT11, TCERG1, SKIC2, ADO, AEN, DYRK3, IL4R, SLC75A1, ZNF282, DUSP14, PLSCR3, TOMM34, GPC1, PEX11A, INPP4B, TPD52L2, SQSTM1, JADE2, RAB11FIP2, PROSER1, GPATCH8, UFM1, NPIPB5, DNM1L,
PRKRIP1, IER3, MAP7D1, MCOLN1, SMNDC1, CGRRF1, FNBP4, ZNF451, CDC45, INTS6, HLA-DRA, GSTM2, CPSF4, RELB, SREK1, CTSL, SLC2A6, HDAC7, KCTD5, JUN, SMPD4, GRWD1, RPS6KA1, EGR1, COL16A1,
MRGBP, CAMTA2, FAM193A, CSRNP2, THSD1, ATMIN, RIN1, NOLC1, CD2, SLC3A2, ANKLE2, RRAGA, PSPC1, SENP6, TMC5, PLK3, PITPNM1, ALDH1A3, RNF40, KCNK1, PILRB, PCK2, CDK5RAP1, SMG5, MOK,
IFT88, ELAC2, EIF6, POLR2M, GTF3C1, CKAP2, CDC25B, KCNE4, WDR6, AAR2, MICALL2, PPRC1, DUSP6, TGFB1I1, UBE2A, MDM2, CDK5R1, DUSP11, ZNF212, PPP1R8

Decreased expression (138):
- B4GAT1 (beta-1,4-glucuronyltransferase 1)
- MNAT1 (MNAT1 component of CDK activating kinase)
- FGFR4 (fibroblast growth factor receptor 4)
- PCCB (propionyl-CoA carboxylase subunit beta)
- KDM3A (lysine demethylase 3A)
- PSRC1 (proline and serine rich coiled-coil 1)
- PKIG (cAMP-dependent protein kinase inhibitor gamma)
- LSM6 (LSM6 homolog, U6 small nuclear RNA and mRNA degradation associated)
- RSU1 (Ras suppressor protein 1)
- PGM1 (phosphoglucomutase 1)
- FDFT1 (farnesyl-diphosphate farnesyltransferase 1)
- HMGCR (3-hydroxy-3-methylglutaryl-CoA reductase)
- ANO10 (anoctamin 10)
- MSRA (methionine sulfoxide reductase A)
- PECR (peroxisomal trans-2-enoyl-CoA reductase)
- HMGA2 (high mobility group AT-hook 2)
- PLS1 (plastin 1)
- C5 (complement C5)
- ADAM10 (ADAM metallopeptidase domain 10)
- SOAT2 (sterol O-acyltransferase 2)
- ECH1 (enoyl-CoA hydratase 1)
- ACAA1 (acetyl-CoA acyltransferase 1)
- NR2F6 (nuclear receptor subfamily 2 group F member 6)
- DERA (deoxyribose-phosphate aldolase)
- ITFG1 (integrin alpha FG-GAP repeat containing 1)
- SLC25A13 (solute carrier family 25 member 13)
- BNIP3L (BCL2 interacting protein 3 like)
- KLHDC2 (kelch domain containing 2)
- TCTN1 (tectonic family member 1)
- TNFRSF21 (TNF receptor superfamily member 21)
- LDHD (lactate dehydrogenase D)
- ALDOC (aldolase, fructose-bisphosphate C)
- PGK1 (phosphoglycerate kinase 1)
- PCBD1 (pterin-4 alpha-carbinolamine dehydratase 1)
- PPP2R5E (protein phosphatase 2 regulatory subunit B'epsilon)
- RFC2 (replication factor C subunit 2)
- VPS28 (VPS28 subunit of ESCRT-I)
- PRCP (prolylcarboxypeptidase)
- UGDH (UDP-glucose 6-dehydrogenase)
- LOC124907782 (dual specificity protein phosphatase 22)
- HMGCS1 (3-hydroxy-3-methylglutaryl-CoA synthase 1)
- IARS2 (isoleucyl-tRNA synthetase 2, mitochondrial)
- PLEKHJ1 (pleckstrin homology domain containing J1)
- EPB41L2 (erythrocyte membrane protein band 4.1 like 2)
- PTPRK (protein tyrosine phosphatase receptor type K)
- CDC20 (cell division cycle 20)
- PHKB (phosphorylase kinase regulatory subunit beta)
- CTNNAL1 (catenin alpha like 1)
- ZNF586 (zinc finger protein 586)
- BLMH (bleomycin hydrolase)
- ISOC1 (isochorismatase domain containing 1)
- EIF5 (eukaryotic translation initiation factor 5)
- PARP1 (poly(ADP-ribose) polymerase 1)
- DENND2D (DENN domain containing 2D)
- EDN1 (endothelin 1)
- ERBB2 (erb-b2 receptor tyrosine kinase 2)
- ERO1A (endoplasmic reticulum oxidoreductase 1 alpha)
- GPHN (gephyrin)
- USP6NL (USP6 N-terminal like)
- C2CD5 (C2 calcium dependent domain containing 5)
- MYLK (myosin light chain kinase)
- CER1 (cerberus 1, DAN family BMP antagonist)
- RPL36AL (ribosomal protein L36a like)
- RPS5 (ribosomal protein S5)
- PPP2R3C (protein phosphatase 2 regulatory subunit B''gamma)
- L2HGDH (L-2-hydroxyglutarate dehydrogenase)
- ANAPC15 (anaphase promoting complex subunit 15)
- HS2ST1 (heparan sulfate 2-O-sulfotransferase 1)
- AURKB (aurora kinase B)
- RFNG (RFNG O-fucosylpeptide 3-beta-N-acetylglucosaminyltransferase)
- KCNN2 (potassium calcium-activated channel subfamily N member 2)
- PLK1 (polo like kinase 1)
- HAT1 (histone acetyltransferase 1)
- PROS1 (protein S)
- TRAPPC3 (trafficking protein particle complex subunit 3)
- ALDH8A1 (aldehyde dehydrogenase 8 family member A1)
- ASGR1 (asialoglycoprotein receptor 1)
- TM9SF2 (transmembrane 9 superfamily member 2)
- NUCB2 (nucleobindin 2)
- ANKRD46 (ankyrin repeat domain 46)
- HAVCR1 (hepatitis A virus cellular receptor 1)
- COMMD10 (COMM domain containing 10)
- STIMATE (STIM activating enhancer)
- GAP43 (growth associated protein 43)
- NIPSNAP1 (nipsnap homolog 1)
- PAFAH1B3 (platelet activating factor acetylhydrolase 1b catalytic subunit 3)
- ADI1 (acireductone dioxygenase 1)
- MSMO1 (methylsterol monooxygenase 1)
- IDH1 (isocitrate dehydrogenase (NADP(+)) 1)
- PGAM4 (phosphoglycerate mutase family member 4)
- IDI1 (isopentenyl-diphosphate delta isomerase 1)
- UPB1 (beta-ureidopropionase 1)
- VTI1B (vesicle transport through interaction with t-SNAREs 1B)
- INSIG1 (insulin induced gene 1)
- LBR (lamin B receptor)
- MYL9 (myosin light chain 9)
- SLC27A5 (solute carrier family 27 member 5)
- QPRT (quinolinate phosphoribosyltransferase)
- KHK (ketohexokinase)
- CRYZ (crystallin zeta)
- LYSET (lysosomal enzyme trafficking factor)
- S100A4 (S100 calcium binding protein A4)
- KIF15 (kinesin family member 15)
- WDR7 (WD repeat domain 7)
- SLC37A4 (solute carrier family 37 member 4)
- SCGB1D1 (secretoglobin family 1D member 1)
- TIMM9 (translocase of inner mitochondrial membrane 9)
- ZIC1 (Zic family zinc finger 1)
- GLRX5 (glutaredoxin 5)
- ANOS1 (anosmin 1)
- FAM117A (family with sequence similarity 117 member A)
- ECSIT (ECSIT signaling integrator)
- TOP2A (DNA topoisomerase II alpha)
- BCAS3 (BCAS3 microtubule associated cell migration factor)
- TARBP1 (tRNA guanosine 2 -O-methyltransferase TARBP1)
- VASH2 (vasohibin 2)
- FCHSD2 (FCH and double SH3 domains 2)
- UGP2 (UDP-glucose pyrophosphorylase 2)
- NR1I3 (nuclear receptor subfamily 1 group I member 3)
- EML1 (EMAP like 1)
- TRDMT1 (tRNA aspartic acid methyltransferase 1)
- ZMIZ1 (zinc finger MIZ-type containing 1)
- PTTG1IP (PTTG1 interacting protein)
- NLRP2B (NLR family pyrin domain containing 2B)
- TRAPPC6A (trafficking protein particle complex subunit 6A)
- CENPQ (centromere protein Q)
- GDI2 (GDP dissociation inhibitor 2)
- ST3GAL6 (ST3 beta-galactoside alpha-2,3-sialyltransferase 6)
- GALK1 (galactokinase 1)
- ACVR2B (activin A receptor type 2B)
- PPFIA4 (PPFI scaffold protein A4)
- CASK (calcium/calmodulin dependent serine protein kinase)
- LEFTY1 (left-right determination factor 1)
- ACSM2A (acyl-CoA synthetase medium chain family member 2A)
- SDHB (succinate dehydrogenase complex iron sulfur subunit B)
- SNX11 (sorting nexin 11)
- ABHD6 (abhydrolase domain containing 6, acylglycerol lipase)
- SORL1 (sortilin related receptor 1)

Gene list: CRCGN014_HEPG2_24H:O09
3'-methyl-4-dimethylaminoazobenzene 49.2 um perturbation at 24 h in HEPG2 (Carcinogenome)
